Gene list: PDPN
Species: Homo sapiens
Database: Harmonizome dataset CM4AI KOLF21J CRISPRi Gene Perturbation Atlas
Description: podoplanin. This gene encodes a type-I integral membrane glycoprotein with diverse distribution in human tissues. The physiological function of this protein may be related to its mucin-type character. The homologous protein in other species has been described as a differentiation antigen and influenza-virus receptor. The specific function of this protein has not been determined but it has been proposed as a marker of lung injury. Alternatively spliced transcript variants encoding different isoforms have been identified. [provided by RefSeq, Jul 2008] (NCBI Entrez Gene Database, 10630)
Set type: gene perturbation
Association: gene-gene perturbation associations by differential expression of gene A following perturbation of gene B
Measurement: gene expression by RNA-seq

Increased expression (209):
IL10RA, CCL5, LRG1, SPATA46, CLEC2A, TFEC, DLK1, RSPH10B2, IL25, CEACAM20, CIMIP4, PRDM16, FAM221B, ZNF366, PRICKLE4, PNMA6A, SSTR1, SLC5A7, DNAJC5B, NKX2-1, PCDHA2, OR5H2, ATP13A5, DNMT3L, TAS2R9,
SOX1, GOT1L1, SLC6A7, HYAL4, TCHH, HIPK4, S100A9, GNG13, DLL4, MAGED4, CD69, KCNE4, TDRD9, TPSD1, OR10A7, PTGFR, CHRNA10, RFPL3, SIGLEC7, GJB1, CA6, TBX18, MISP, LOC124901449, CALHM6,
CBLIF, LORICRIN, TMEM275, MCHR2, ST6GALNAC1, SOHLH1, CD300LF, CCDC187, WDR97, CGB3, SPMAP1, OR1R1, SPATA31F3, CIMIP2A, TMDD1, CIBAR2, TEX13D, CFAP107, ALX4, TMPRSS3, TACR2, NR0B1, NHLRC4, IL5, SCRT1,
MSX2, MEOX1, SNX20, VCX3A, IL1RN, IL16, XKR3, SPATA22, UGT2B7, C15orf62, GATA3, GATA5, CSAG2, LRRN4CL, OASL, SPRN, PKDREJ, TCP11X2, RNF222, APOC4, TRIM50, ANGPTL3, CCDC27, OR51I2, GBA3,
OR52I2, FAM177B, SLITRK2, GPR50, PHOSPHO1, WFIKKN2, SLC13A2, POF1B, HGFAC, EFCAB3, NANOGNB, ACKR1, PCP2, IL40, GOLGA8M, NKX6-3, CASQ2, MPP4, HPGDS, SYT8, SRD5A2, CSNK2A3, RNF133, BMP5, TRPC5OS,
BFSP2, CTRB1, OR6J1, RFX6, ISL1, TEKT1, ATP6V0D2, KLK2, KCNV1, FGG, NOBOX, CCDC87, SPATA1, BLOC1S6, DYNLL2, CD81, LZTS1, RBCK1, ADAM11, SNAI3, RPS9, ACOX3, TMEM38B, RHOQ, WBP1,
TMCO1, LRFN2, SRI, FANCL, BTK, FBXO2, DDT, PPP4R3B, GOLGA6A, OXA1L, RAP2A, ATP5MF, BAG4, GREB1L, ATP5MJ, COL7A1, LAS1L, COX6C, ACTL8, CCDC69, PBOV1, FAM204A, HEYL, ALDH1A1, TMEM14A,
SALL1, ATP6V1H, IMPG1, CPB2, WDR86, GLUD2, DRD3, PCDHGA12, VN1R1, ATAD2, ALPK2, FBXW5, PPP6R2, CENPS, PDAP1, MB21D2, INPP5B, NOP2, GJA4, INTS4, DYNLT1, ATP7B, SLC5A2, TMA7, SPATA20,
ZBTB33, TIGD7, TIGAR, NRBP1, ZCWPW2, HNRNPA3, HAT1, ARHGAP35, P4HA2

Decreased expression (97):
- SSC5D (scavenger receptor cysteine rich family member with 5 domains)
- EPHX4 (epoxide hydrolase 4)
- SLC9C2 (solute carrier family 9 member C2 (putative))
- TRPV3 (transient receptor potential cation channel subfamily V member 3)
- CD53 (CD53 molecule)
- PDPN (podoplanin)
- RAG1 (recombination activating 1)
- YY2 (YY2 transcription factor)
- IFITM10 (interferon induced transmembrane protein 10)
- PABPC1L2B (poly(A) binding protein cytoplasmic 1 like 2B)
- HEPN1 (hepatocellular carcinoma, down-regulated 1)
- FOXJ1 (forkhead box J1)
- FUT6 (fucosyltransferase 6)
- RIMBP2 (RIMS binding protein 2)
- NPFF (neuropeptide FF-amide peptide precursor)
- MNX1 (motor neuron and pancreas homeobox 1)
- PROP1 (PROP paired-like homeobox 1)
- MAP1LC3C (microtubule associated protein 1 light chain 3 gamma)
- LONRF2 (LON peptidase N-terminal domain and ring finger 2)
- ISM2 (isthmin 2)
- PSCA (prostate stem cell antigen)
- GYPB (glycophorin B (MNS blood group))
- LY6H (lymphocyte antigen 6 family member H)
- SLA2 (Src like adaptor 2)
- VXN (vexin)
- LRRK2 (leucine rich repeat kinase 2)
- RTL5 (retrotransposon Gag like 5)
- CPSF4L (cleavage and polyadenylation specific factor 4 like)
- TEX12 (testis expressed 12)
- CASZ1 (castor zinc finger 1)
- FSHR (follicle stimulating hormone receptor)
- CYP2C8 (cytochrome P450 family 2 subfamily C member 8)
- SERPINB8 (serpin family B member 8)
- C2CD4D (C2 calcium dependent domain containing 4D)
- PLA2G10 (phospholipase A2 group X)
- CACNA1G (calcium voltage-gated channel subunit alpha1 G)
- INHA (inhibin subunit alpha)
- GALNT18 (polypeptide N-acetylgalactosaminyltransferase 18)
- THOC5 (THO complex subunit 5)
- PRSS8 (serine protease 8)
- MRFAP1L2 (Morf4 family associated protein 1 like 2)
- MTNAP1 (mitochondrial nucleoid associated protein 1)
- ECEL1 (endothelin converting enzyme like 1)
- ARHGAP25 (Rho GTPase activating protein 25)
- INHBA (inhibin subunit beta A)
- CLMP (CXADR like cell adhesion molecule)
- GRIN2A (glutamate ionotropic receptor NMDA type subunit 2A)
- HIRA (histone cell cycle regulator)
- ADRA1D (adrenoceptor alpha 1D)
- SYNGR2 (synaptogyrin 2)
- FARP1 (FERM, ARH/RhoGEF and pleckstrin domain protein 1)
- RASIP1 (Ras interacting protein 1)
- CLN8 (CLN8 transmembrane ER and ERGIC protein)
- PRMT5 (protein arginine methyltransferase 5)
- SELENON (selenoprotein N)
- TBC1D1 (TBC1 domain family member 1)
- ERC2 (ELKS/RAB6-interacting/CAST family member 2)
- ADIPOR2 (adiponectin receptor 2)
- PPFIA3 (PPFI scaffold protein A3)
- NUDT10 (nudix hydrolase 10)
- HAX1 (HCLS1 associated protein X-1)
- CYP3A5 (cytochrome P450 family 3 subfamily A member 5)
- SIGIRR (single Ig and TIR domain containing)
- CD48 (CD48 molecule)
- SPMIP2 (sperm microtubule inner protein 2)
- CD247 (CD247 molecule)
- TMSB15C (thymosin beta 15C)
- SCIMP (SLP adaptor and CSK interacting membrane protein)
- TCF4 (transcription factor 4)
- CKAP4 (cytoskeleton associated protein 4)
- M6PR (mannose-6-phosphate receptor, cation dependent)
- LRP3 (LDL receptor related protein 3)
- PTGES (prostaglandin E synthase)
- SMTNL1 (smoothelin like 1)
- DNA2 (DNA replication helicase/nuclease 2)
- LOC124902436 (talanin)
- PSEN2 (presenilin 2)
- OPRK1 (opioid receptor kappa 1)
- SYNJ1 (synaptojanin 1)
- NEFM (neurofilament medium chain)
- GJB7 (gap junction protein beta 7)
- MTOR (mechanistic target of rapamycin kinase)
- SPAG5 (sperm associated antigen 5)
- ESS2 (ess-2 spliceosome associated protein)
- ARMCX5 (armadillo repeat containing X-linked 5)
- MAP3K4 (mitogen-activated protein kinase kinase kinase 4)
- ZNF20 (zinc finger protein 20)
- NLGN4X (neuroligin 4 X-linked)
- SCG3 (secretogranin III)
- TERF2IP (TERF2 interacting protein)
- NCKIPSD (NCK interacting protein with SH3 domain)
- GRHL1 (grainyhead like transcription factor 1)
- CCDC85B (coiled-coil domain containing 85B)
- MTDH (metadherin)
- CAP2 (cyclase associated actin cytoskeleton regulatory protein 2)
- PSTK (phosphoseryl-tRNA kinase)
- NUP42 (nucleoporin 42)
